# Gene inhibition affects response to chemical in K-562, blebbistatin 50.0 µM

Organism: Homo sapiens
Source: BioGRID ORCS
Library: CRISPRi Targeted Library (Weissman, 2017) (CRISPRi, inhibition, dCas9-KRAB)
Format: Pool, positive and negative selection
Genes scored: 1028
Analysis: Log2 Fold Change (L2FC)
Hit criterion: Score.1 (Rho (Log2e Treated vs. Untreated)) > 0.15 OR Score.1 (Rho (Log2e Treated vs. Untreated)) < -0.15
Study: Jost M (2017), PMID 28985505

inhibition of hit genes results in decreased sensitivity to blebbistatin (positive rho score) or increased sensitivity toblebbistatin (negative rho score)

Hits (316):
CAD, CYB5B, HSD17B12, UMPS, SEH1L, REXO2, VPS29, RAD9B, PSMD4, DHODH, IMPDH2, EIF3H, TAF2, MTHFD1, EIF4G2, NRBP1, CASP8AP2, HSD17B10, NUP58, MED23, STAT5B, WDR77, MTHFD2, MED19, PNISR,
WAPL, MED24, PEX5, GAB2, MRPS9, SLC7A1, SOS1, EIF3D, CDK6, TRRAP, MAPKAP1, VPS35, MED16, MED11, POLR1G, SFXN1, PRMT5, GFI1B, PGK1, RPL28, MRPL17, CCNC, TAFAZZIN, PDSS2, MRPS33,
MRPL18, MED14, RBM12, SSBP1, MAX, COX11, EMC2, MRPL22, VARS2, MRPS35, RPL36A-HNRNPH2, PPP2R1A, MRPS5, MRPL42, MRPL10, INPPL1, PEX13, XPO1, MRPS21, RPL36A, MRPS11, LSM12, NDUFAF5, ATP5PB, MRPS23,
MRPL57, GTF2H1, WDR3, MRPS17, MRPL3, MRPL33, DNASE1L1, MRPS12, HACD2, PPP2R2A, MRPL36, AFG3L2, RMP64, MED22, CLNS1A, HYPK, PARS2, PPP1R8, MTPAP, MNAT1, TRMT5, PFAS, RANBP3, MED28, RNF20,
RICTOR, MED9, NOP10, EFL1, MED17, MED12, TCERG1, GET3, PGAM1, METTL17, ELP4, MRPS14, MRPL34, PNPT1, FDPS, POLR3B, GTF2H4, VPS16, MAU2, HBS1L, EXOC2, MTERF3, DAP3, PSMD7, RPTOR,
TACC3, MRPL43, MED21, CPSF6, MRPL37, SCO1, NUDT21, MRPL19, TPR, MAPK14, POLR3A, PSMA7, NUP54, DMAC1, BCR, TRMT10C, MRPL55, UBA1, HCCS, MRPS18A, EXOSC9, MAP2K3, TTI1, WDR7, EXOSC4,
SAE1, MED7, MRGBP, EXOSC2, SKA3, MRPL39, MRPL32, RNGTT, MRPS28, MED8, GRSF1, ERCC3, STXBP4, MRPL27, MRPL13, SP1, MRPL46, YLPM1, CHAF1B, MRPS27, TTI2, TAF1, DHX29, SUPV3L1, SLC25A10,
IWS1, INTS3, SUPT6H, TARS2, VPS4A, ADPRM, MRPS10, GTF2B, NRF1, TAMM41, SNRNP70, MMD, MRPL24, MRPL30, NDUFA9, PSMD12, MED29, DMAP1, ARID2, ERAL1, MRPL58, GTF2E1, MED1, MRPS25, TIMM9,
ATP5F1B, CARS2, MICOS10-NBL1, RAD51, GTF2A2, POLG2, PITRM1, HPS5, ATP6V1C1, MICOS10, MRPS16, ABCB7, MED10, MRPL14, TIMM23B, TIMM23, FTSJ3, AARS2, MRPS18B, EIF6, NDUFB4, RTCB, NDUFB2, DIS3, TMX2,
NDUFA8, PPP1R10, LARS2, CCDC174, GTF2H5, MRPL9, KLF1, SDHC, ZNHIT6, DBR1, MZT1, RIOK2, GATB, MCM4, UQCRB, MAD2L1, GINS4, CHAF1A, CENATAC, QARS1, NDUFS8, SLC7A5, ESF1, BTF3, PWP1,
TIMELESS, TAF13, NDUFB10, MRPS24, MED31, NDUFS1, MTMR9, C17orf100, PRPF39, SHOC2, COX7C, IPO7, NDUFAB1, OGFOD1, GTF2A1, COX16, CDS2, NDUFB1, NDUFC1, CTCF, POLR2I, MARS2, PSMC2, NDUFB8, CHD4,
FBXO28, MCM3, VMP1, RBBP8, CCNF, WNK1, KDM1A, COX6C, RNF146, IMMT, HSP90AB1, C12orf60, NDUFS5, ISCA2, RARS2, NSMCE3, NDUFA6, MTBP, ATF5, RPL9, LAMTOR3, ORC5, MYB, PPP2CA, EIF2B2,
OPA1, PSMA2, THAP11, INO80B, EMSY, TONSL, NDUFV2, ATXN10, PTPN2, NAA30, SETD5, SPI1, GPS2, KICS2, CDKN1C, PTPN1

Cells: K-562 (Chronic Myeloid Leukemia Cell Line)
Setup: Drug Exposure, 14 Days, blebbistatin 50.0 µM
Phenotype: response to chemicals
